Organism: Rattus norvegicus
Source: Enrichr library DrugMatrix
Set type: genes differentially expressed in rat or human cells and tissues after a compound
Resource: https://ntp.niehs.nih.gov/drugmatrix/

Up-regulated or higher (308):
Abca8a Abcb11 Abcc2 Abcc6 Abhd14b Acad8 Acads Acadvl Ace Acox2 Acp3 Adh4 Adi1 Auh Agt Ahcy Aif1 Aifm1 Akr1a1 Akr1c14 Akr1d1 Amacr Anapc11 Aox1 Apoc1
Apoe Arf5 Arl1 Arl6ip5 Asgr1 Asgr2 Atp5f1d Atp5mc2 Atp6v1f Azgp1 Baat Bckdhb Bet1 Bri3 Bsg C1qa C1qb C1qc C1s C2 C4bpa C9 Camk1 Cavin2 Cavin3
Cbr4 Cbs Ccdc12 Ccl6 Cd302 Cd74 Cdh1 Cdo1 Cept1 Cfi Cidea Clec4f Clic2 Clns1a Cmbl Commd5 Comt Copb2 Cope Cpb2 Cpq Crb3 Crym Csrp1 Cstb
Ctsh Ctss Cxcl12 Cxcl9 Cyb5a Cyp1a2 Cyp2a2 Cyp2c6 Cyp2e1 Cyp2f4 Cyp3a18 Cyp3a23-3a1 Cyp3a9 Decr1 Derl1 Dhtkd1 Dmgdh Dnaja2 Dnase1l3 Dpyd Dram2 Ebpl Echdc2 Eci3 Eif5
Emc3 Enpep Enpp2 Ephx1 Ephx2 Erlin1 Fabp2 Fahd2a Fbp1 Fbxl5 Fgb Fgf9 Fkbp1a Fmc1 Fmo3 Foxa2 Ftcd Fth1 G0s2 G3bp2 Gamt Gchfr Gclm Gdi2 Gls2
Glyatl2 Gnpnat1 Grhpr Grpel1 Gusb Hadh Hadhb Hao2 Hebp1 Hexa Hpn Hsd17b2 Hsd17b6 Hspb8 Htra1 Iah1 Id3 Inmt Irf1 Irf7 Isoc2b Isyna1 Itih4 Itm2c Ivd
Jtb Kat2b Kdelr1 Khk Lamp2 Lamtor1 Lamtor2 Lcat LOC100910973 LOC120101643 LOC690768 Lrp1 Ltap1 Ly86 Lyz2 Macrod1 Maf1 Maob Masp2 Mat2b Mcee Med21 Mgat1 Mgat2 Mgst1
Mpc1 Mrpl32 Mrpl9 Mrps23 Mtarc2 Nae1 Naxd Ndfip1 Ndufb8 Nek7 Nipsnap1 Nipsnap3a Nit2 Npc2 Nr0b2 Nr1h3 Nubp1 Nudt16 Oas1k Orm1 Pbld1 Pccb Pfdn5 Pgls Pgrmc1
Phb2 Plaat3 Plac8 Pmpca Pnpt1 Polr2g Ppa1 Ppm1a Ppp1cc Prdx1 Prdx4 Prodh2 Prxl2b Psma1 Psma2 Psma5 Psmb10 Psmb3 Psmb4 Psmb7 Psmb9 Psmc2 Psme1 Psme2 Qprt
Rab11a Rab29 Rab38 Rbp1 Rdh10 Reep6 Rnf139 Rpl10 Rpl12 Rpl39 Rpl6 Rps10 Rps15 Rps17 Rpsa RT1-Da RT1-DMb Scp2 Sdf2l1 Sds Sec11a Selenof Selenoh Selenow Septin2
Serpina10 Serpina3m Serpina3n Serping1 Shmt2 Slc22a1 Slc22a18 Slc22a7 Slc25a30 Slc31a2 Slc37a4 Slc40a1 Slco1a1 Slco2b1 Sod2 Srd5a1 Srsf11 Srsf5 Stat1 Stat2 SULT1C1 Swi5 Tbca Tbce Tfam
Timm10 Tmbim6 Tmed2 Tmed7 Tmem176a Tmem205 Tmem223 Tmem50a Tmem53 Tmt1a Tnfrsf9 Tpsb2 Trappc6a Trir Tspan12 Txn1 Txndc12 Txndc15 Tyrobp Ube2b Ube2l6 Ube2r2 UGT1A6 Ugt2b15 Uqcrc2
Use1 Uso1 Usp18 Usp3 Vps29 Yrdc Zdhhc16 Zfyve21

Down-regulated or lower (292):
Sult1e1 Tst Lypla2 Manf Tob2 Mgat3 Alb Adipor2 Rnf10 Stac3 Hsbp1 Pxmp2 Ndufb5 Pdia5 Map2k5 Ehhadh Hspa5 Papss2 Sult1a1 Pecr Acaa1b Ttc13 Spp2 Vps51 Apoa5
Tsc22d3 Banf1 Hectd1 Ldhal1 Tcp1 Ttn Hspa8 G6pc1 Cops9 Pacc1 Mmp2 Acly Popdc2 Pgk1 Rcbtb2 Pttg1ip Adtrp Isca2 Psma6 Clpx Cpn1 Sf3b2 Cox7b Tm4sf4 Dcxr
Fasn Glul Uqcrh Kctd6 Lamp1 Aldh3a2 Spcs3 Mrpl15 Plg Slc25a10 Ugp2 Lhpp Ubl3 Acta2 Ctsl Ghdc LOC100125365 Cyp2c11 Avpr1a Sparc Eef1b2 Rbbp7 Uox Pfdn1 Ndufb7
LOC679725 Tat CES5 Rps11 Fdft1 Slc25a25 Scn4a Mrps35 Kdm5b Immt Hmgcs1 Alad Clcn1 Pon1 Rarres2 Mif Ndufa5 Adh1c Gck Ebp As3mt RGD1565157 Ddx24 Mtarc1 Col4a1
Rnase4 Serpina3c Gars1 Dusp7 Tmed9 Echdc1 Slc38a2 Sar1b Gstm1 Gsta3 Atp5f1c Fabp1 Sod1 Napa Ibsp Cyp2c22 Sumo3 Sc5d Ndufa3 Gda Clk4 Sts Med1 Stt3b LOC120102456 Zfp36l1
Sypl1 Ssna1 Dgat2 Bud31 Gnmt Gys2 Hspe1 Ppp1r3c Zfp354a Tsku Copz1 HSD3B Ifrd1 Nrep Tubb4b Fam98a Atf3 Creg1 P2ry2 Gclc C4bpb Tmem14c Ang Pmvk Dynll2
Adora3 Mpst Ldha Tardbp Tns1 Cdv3l1 Cisd1 Cyp7a1 Nlgn2 Cd14 Pah Zfp36 Serpind1 Psmg1 Secisbp2l Gbe1 Nedd8 Etfb Timm8a1 Atp5f1a Ptpn11 Stmn1 Capn15 Insig2 Acss2
Myadm Pigr Ankrd13c Vdac3 Sult2a1 Wbp2 Aldh6a1 Atp5mc3 Srrm2 Nptxr Os9 Rps3a Mrpl42 Ssx2ip Ivns1abp Lman1 Crat Atp6ap2 Idi1 Atp1b1 Rps8 Dynlt3 Hp Mrpl27 Hrg
Apcs Nme1 Msl2 Rps19 Hacl1 Esd Fads2 Urah Tspan31 Hibadh Atp5po Fam162a Lipc Gstt3 F10 Ran Larp4b Sec23b Acox1 Msmo1 Rad23b Nsdhl Slc39a8 Cideb Jchain
Pck1 Tfrc Snx3 Icam1 Itih3 Apoa2 Plpp3 Mpnd Son Rpl32 Pabir1 Pon2 Tpt1 Klf6 Gc Hmgn1 Depp1 Nfib Apoa1 Slc6a13 Ccdc47 Tmed10 Ubqln1 RGD1563521 Acaa2
Tsc22d1 Pemt Rps6 St3gal6 Herpud1 Pnp Stard7 Cpt1a Eif4g2 Phlda3 Prodh1 Tmem150a Tacr1 Cela1 Slc7a9 Smpd1 Mvd Tgoln2 Atp2b1 Glod5 Sert1 Fetub Btg2 Amfr Ca3
Eif4a1 Zc3h15-ps3 Slc39a4 Cyp51 Vtn Osbpl9 Kank1 Bkgd Pklr Ppcs Mrpl30 Pnrc1 Nupr1 Csad Pts Nr1h4

Gene set: Ethisterone-1500 mg/kg in CMC-Rat-Liver-5d
